Organism: Homo sapiens
Source: Harmonizome dataset LINCS L1000 CMAP CRISPR Knockout Consensus Signatures
Set type: gene perturbation
Association: gene-gene associations by differential expression of gene A following perturbation of gene B
Measurement: gene expression by L1000 assay

Increased expression (250):
PTGS2 MAP7 MEF2C IMPA2 ADI1 FASN NVL SPON1 CA2 LYZ PCK1 DHCR24 INSIG1 MSMO1 TNNT1 FRZB IDI1 CLC S100A8 POLE2 UGT2B17 BLTP2 AKR7A2 NRGN CDCA4
H2AZ2 ARID4A FGFR3 CITED2 TMSB15A RNASE1 RGCC SLC39A8 CLIC5 CD200 ECI2 GUCY1B1 TLCD3A SKAP2 EPHX1 GBA3 RFC5 EAF2 SUCLG2 SERPINE2 RPS5 RPA3 MLF1 SOSTDC1 RNASE2
BPHL PPA2 TIMM9 MARCKSL1 HS3ST1 CHKB SIVA1 ABHD10 AGPAT1 PPBP FADS1 NT5DC2 SPINK5 CCNA2 LSM2 FCER1A PRPS1 CRLF1 BIRC5 ID4 KCNN2 DCXR CLEC11A GREM1 ST6GALNAC2
BBOX1 MSLN PITPNC1 KLK7 DNASE1L3 GAMT RAPGEF5 DOK5 CST6 PDE2A TYROBP SLC25A11 PTP4A2 VCAM1 CLCA1 AKR7A3 HMGB3 SERPINI1 PCGF2 TYRP1 NDRG1 POLR2L ALDH3A2 NPTX2 HADHA
NREP RAB40B SATB2 CHMP6 RAB4A HMGCS1 SIK1 SAC3D1 ACAT1 BGN PRG2 TMEM14B CYB5A PRKCQ PLEK CPVL ATP5ME UROS FTH1 GLRX5 COPS4 CRYL1 MATN2 TSPAN12 CENPX
TPSAB1 COX17 MYCL MTERF3 OLFM1 PPP1R13B RAPSN F2R DAXX CDC20 S100A9 NFE2L2 ANOS1 DLEU1 HSD17B8 SCNN1A SERPINB6 CDK14 RAB32 LMO2 ITGB3BP CCDC85B PUF60 ARL3 LORICRIN
ACAT2 LAPTM4B ABCC4 SDHAF3 SEL1L3 SYBU TMEM38B RETREG1 LBR BZW1 RNASE6 RNASEH2A SLC47A1 RIDA TMEM45A CXCL12 EGLN3 NUP85 SLC27A2 FUCA1 MAP2K6 SLC27A5 HOPX DEGS1 PEX7
ELANE FAM162A HSD11B1 PXMP2 ADGRF5 GEMIN2 ALCAM TECR FCGBP MAPT HSDL2 MPC2 SPAG5 ELP5 KHDRBS3 ARHGAP29 RWDD1 CDC42 EEF1E1 DPYSL2 EZR SFTPC ARMCX2 KRT10 H1-4
DHCR7 HLA-DOB CST7 EMX2 ELOVL6 LSM4 TFB1M KLK8 APIP CDKN3 CRYM PDK1 DEAF1 ACOT13 G3BP1 THBD IMPDH2 ABHD6 PTOV1 ALPL ATG3 ARHGEF10 ASF1B SMYD3 CPS1
CSTA MNAT1 CYP51A1 SRGN DCTPP1 STMN1 ESR1 STAG3 PLGRKT MYL5 DSCC1 ACADM MB CEP70 COL4A3 CEBPA CXCL14 RNF5 SLC44A4 COG2 GLUL TSPAN1 SRSF6 FLOT2 ACSM3

Decreased expression (249):
WASHC4, IFI44L, SPINK1, LGALS3BP, OAS2, MMP7, MX2, GABRP, IFI27, MX1, IKBKE, IGF2BP3, IFI6, XAF1, OAS1, IFIT3, IFI44, RSAD2, NRCAM, AZGP1, S100A10, GBP2, PARP12, DEPP1, TRIM22,
HSPA1A, GNAS, SMAD3, ISG15, CFB, RBMS1, NIBAN1, RELB, SORBS1, GPM6B, MVP, TNFSF10, IRS2, OAS3, IFIT1, ACTG2, SYNM, IFI16, LGALS3, AKR1B10, TACSTD2, EMP1, CCL20, NFKBIE, NEAT1,
TCN1, TMEM158, TNFRSF10B, OASL, SAMD9, KRT14, GADD45A, IRF7, SNAP25, SFRP1, DHRS2, PELI1, IFIT2, RB1, TRIB3, DIPK1A, IFI35, CHAC1, STAT6, PRAME, MAGEA3, MAGEA4, APOD, F12, PCDH9,
CASP10, PPFIBP2, APOL1, BCL3, TIPARP, HERC5, KDM5A, TM4SF4, CHGB, SSX1, CDK17, TNC, RTP4, CXCL10, IFIH1, SRPX, FNDC3B, GABARAPL1, USP18, MPPED2, P4HA2, POSTN, MIA, TRANK1, LY6E,
ATF3, PHLDA1, VGLL4, SV2C, PITX3, HERC6, L1CAM, TRIO, CES1, KRT5, TNFSF4, LUM, COL5A2, BST2, RND3, CPM, DUSP5, TJP2, HMOX1, GRIA2, MGP, ERAP1, TUBB2B, GALNT7, ROBO1,
ISG20, CKAP4, ROPN1B, S100A11, PCSK5, CEBPB, PLBD1, CDKN1A, F3, KRT18, NLRP2, HNMT, TMEM140, ACSL1, LRRN3, C3, CXCL11, PRSS23, SP140L, SAMD4A, KANK1, CNR1, EIF5A, KRT23, MEIS2,
GFPT2, ORM1, LPAR6, GBA1LP, CRYBG1, JAG1, MAGEA12, HLA-F, PLIN2, ABCA1, DPYD, PDLIM4, TNFAIP2, CXCL8, INPP4B, SERPINA3, PSCA, KRT19, SERPINB2, PMEPA1, TMED9, BAMBI, PLAAT4, CD9, IL1B,
BTG1, DMD, ADM, PARP4, APOL6, GBP1, RGS5, FKBP11, DYNC1LI2, BACH2, UBE2L6, RCAN1, SP110, CTSB, FMOD, RIGI, DMXL2, CCNB1, ZEB2, TRAF3IP2, FGB, PRR7, FXYD5, DNAJA3, DENND5A,
PLSCR1, ELK3, SLC2A10, STAT1, CXCL2, PTPRG, RHOBTB3, LPIN1, TUFT1, TIGAR, ADH1B, DKK1, GPX2, ITGA6, EGFL6, DUOX2, RCBTB2, EGR1, TAOK3, IRF1, LCN2, TIMP4, KCNAB1, WDR45, SCRG1,
THBS2, PPP2R5E, GTPBP2, VPS37B, ADGRE1, NEUROD1, PMAIP1, SERPING1, SCPEP1, PRSS3, PSEN1, HSPB8, TM4SF1, MGLL, LTBR, SHC1, C1S, LAMB1, IL6, CRP, PLXNB2, CX3CL1, ARHGEF7, SP100

Set: CELA1
chymotrypsin-like elastase family, member 1. Elastases form a subfamily of serine proteases that hydrolyze many proteins in addition to elastin. Humans have six elastase genes which encode the structurally similar proteins elastase 1, 2, 2A, 2B, 3A, and 3B. Unlike other elastases, pancreatic elastase 1 is not expressed in the pancreas. To date, elastase 1 expression has only been detected in skin keratinocytes. Clinical literature that describes human elastase 1 activity in the pancreas or fecal material is actually referring to chymotrypsin-like elastase family, member 3B. [provided by RefSeq, May 2009] (NCBI Entrez Gene Database, 1990)
Link: https://ncbi.nlm.nih.gov/gene/1990
